Gene list: CPC018 MCF7 24H-BRD-K32501161-10.0
Species: Homo sapiens
Database: Enrichr library LINCS L1000 Chem Pert
Set type: genes differentially expressed after treatment with a drug or compound
Resource: https://clue.io/

Up-regulated or higher (43):
ADH5, ADRA1A, AQP4, ARFRP1, ARHGEF7, ASRGL1, ATN1, BAZ2A, C2CD5, CBLL1, CCL5, CCR9, CD40, CDH3, CEP104, CROCC, CYLD, CYP2W1, DCAF6, DKFZP434A062, DRD2, FBXL12, GAPDH, GNAI2, GOLPH3L,
GREM2, GRID2, HEMK1, HSD17B11, ITGB2, JADE2, MAIP1, NFIB, PPARG, PTK2B, RASA1, RMC1, RRP8, SLC25A13, SNCA, STK10, TOX4, UBQLN2

Down-regulated or lower (34):
ALDOA AMD1 ANKRD2 APOF ATP8B4 BAD BCL6 CDC16 CLEC1B DNAJC1 H1-1 IARS2 NQO2 PLXNA1 PLXNB1 PODXL PTPN21 RFPL2 RFX1 RIMS2 RPL18 SIKE1 SLC22A1 SLC30A10 SLC38A6
SLC38A7 SLC3A2 SOD2 SPINK2 SPPL2B SQLE SRGN SSTR3 TEX10
